# CPC005 A549 24H-bvt 948-10.0

Organism: Homo sapiens
Source: Enrichr library LINCS L1000 Chem Pert
Set type: genes differentially expressed after treatment with a drug or compound
Resource: https://clue.io/

Up-regulated or higher (34):
IGF1R, CYP4A11, HEMK1, PPFIBP2, PGAM1, CDK18, PRNP, TRIM13, EPRS1, SNCA, ARID4B, DDIT4, CSHL1, ALG8, AMDHD2, LEPR, ANP32A, ASRGL1, BTF3P11, PGGT1B, ZNF148, DNASE2, AKAP13, HFE, RIPOR1,
RPS6KB1, ATP6V1C1, JPT2, IPPK, CHAC1, C2CD5, KCNH6, NUP93, KIAA0509

Down-regulated or lower (28):
- ABCF2 (ATP binding cassette subfamily F member 2)
- DTNB (dystrobrevin beta)
- LHX1 (LIM homeobox 1)
- CLN8 (CLN8 transmembrane ER and ERGIC protein)
- DNAI2 (dynein axonemal intermediate chain 2)
- ADRA1A (adrenoceptor alpha 1A)
- PEX5 (peroxisomal biogenesis factor 5)
- DAXX (death domain associated protein)
- CALU (calumenin)
- HNRNPH2 (heterogeneous nuclear ribonucleoprotein H2)
- CREB3L1 (cAMP responsive element binding protein 3 like 1)
- ENPP1 (ectonucleotide pyrophosphatase/phosphodiesterase 1)
- ACAA2 (acetyl-CoA acyltransferase 2)
- ANKRD12 (ankyrin repeat domain 12)
- HBB (hemoglobin subunit beta)
- EIF5A (eukaryotic translation initiation factor 5A)
- HCN2 (hyperpolarization activated cyclic nucleotide gated potassium and sodium channel 2)
- CLEC7A (C-type lectin domain containing 7A)
- ATG9A (autophagy related 9A)
- CCHCR1 (coiled-coil alpha-helical rod protein 1)
- ERBIN (erbb2 interacting protein)
- DFFB (DNA fragmentation factor subunit beta)
- GORASP2 (golgi reassembly stacking protein 2)
- ARHGAP33 (Rho GTPase activating protein 33)
- COPZ1 (coat protein complex I subunit zeta 1)
- NPAS2 (neuronal PAS domain protein 2)
- ARID1A (AT-rich interaction domain 1A)
- IL16 (interleukin 16)
